IMPA1
Homo sapiens, CM4AI KOLF21J CRISPRi Gene Perturbation Atlas, Harmonizome

Up-regulated genes (223):
AADACL4, ACTG2, ADAT3, ADGRL2, ADORA1, AIPL1, AKR1C2, AKR7L, ALDH3A1, ALG10B, ALOXE3, AMH, ANKRD13B, ANXA8, APH1A, ARRDC2, AWAT2, B3GNT6, B4GAT1, BIRC7, C18orf63, CABP4, CARD11, CASP4, CCL15,
CCNA1, CDK5R2, CFAP206, CFAP46, CFB, CHPT1, CHRD, CHRNB2, CHST5, CIMAP1B, CIROP, CLDN2, CLEC1A, CLUL1, CNTFR, CNTN6, CPA2, CSF1R, CSNK1A1L, CSNK2A2IP, CYP26A1, CYP4F12, CYP7A1, DHRSX, DHX37,
DLX3, DMBX1, DNAH12, DNAI7, EIF4E1B, EPPIN, ETV7, FAM107A, FAM131C, FCRLB, FFAR4, FGD2, FGF7, FGL1, FGR, FMC1, FPGT, FTO, GALNT15, GARIN6, GATA5, GCM1, GFRA2, GFRA4, GFY,
GJB1, GOLGA7B, GPR33, GPR61, GPRC5A, GPRC5D, GRIA2, GTF3C5, GUCY1A1, H3-5, H3-7, H3C14, HAPLN2, HAS1, HDC, HEATR9, HLA-DQB2, HOPX, HORMAD2, HSPB6, IFNLR1, IGF2BP1, IGFN1, IGSF22, IL17D,
INSL6, INSYN1, ITGA3, KLHL31, KLK5, KLK6, LAMP5, LDB1, LDB3, LGR5, LILRA5, LOXHD1, LPIN3, LPO, LRRC24, LRRC74A, LRRN4CL, LTBP2, LY6G5C, LYG2, MAJIN, MAPK8IP1, MFAP4, MFSD6, MS4A15,
MS4A4A, MSX2, MTFR1, MYPN, NAE1, NCOA7, NHLRC4, NKX2-4, NLE1, NLRC5, NME5, NMRK2, NRSN1, NTN5, NUP93, NUPR1, NXF3, NXPH1, OR13A1, OSGEP, OSGIN1, OXER1, PAPSS1, PCDHGA11, PCDHGB2,
PCDHGB3, PCSK1, PEX2, PGBDF, PGLYRP1, PHTF2, PIH1D2, PKM, PLA2G5, POU5F2, PPP1R3C, PRAP1, PRR35, PSG8, PTGFR, RAB44, RAB4A, RANBP3L, RASA4, RBM44, RGL4, RGSL1, RIIAD1, ROPN1B, RPS11,
RPS8, RSPO3, S100A3, SCLY, SERBP1, SH2D6, SIGLEC1, SIGLEC15, SLC16A6, SLC23A3, SLC39A5, SMARCAL1, SMIM45, SMPD1, SNTN, SOX1, SPATA31H1, SPINK13, SPNS3, SRD5A2, STARD3NL, STX11, SULT1E1, SUPT4H1, TAS2R5,
TBX1, TGM1, THRSP, THTPA, TM4SF20, TMEM132C, TMEM86B, TMIGD3, TMPRSS5, TRPV5, TSPAN1, UBAC2, UBE3B, UGDH, USP43, VCX3A, WDR87, WFDC9, WNT16, ZC3H11B, ZNF257, ZNF280B, ZNF837
